Organism: Homo sapiens
Source: DSigDB
Evidence: expression signature from Connectivity Map microarrays

Down in HL60 cells (1):
- LINC00273 (long independently transcribed non-coding RNA 273)

Down in MCF7 cells (1):
- LYZ (lysozyme)

Compound: oxytetracycline
